LJP006 HS578T 3H-AT-7519-3.33
Homo sapiens, Enrichr library LINCS L1000 Chem Pert

Set type: genes differentially expressed after treatment with a drug or compound
Resource: https://clue.io/

Up-regulated or higher (93):
- ABCC3 (ATP binding cassette subfamily C member 3)
- ACOX1 (acyl-CoA oxidase 1)
- ALOX5 (arachidonate 5-lipoxygenase)
- ANXA3 (annexin A3)
- AQP9 (aquaporin 9)
- ARL3 (ARF like GTPase 3)
- ASPN (asporin)
- BANK1 (B cell scaffold protein with ankyrin repeats 1)
- BCHE (butyrylcholinesterase)
- CAP2 (cyclase associated actin cytoskeleton regulatory protein 2)
- CCL18 (C-C motif chemokine ligand 18)
- CEACAM6 (CEA cell adhesion molecule 6)
- CFB (complement factor B)
- CHI3L1 (chitinase 3 like 1)
- CHMP4A (charged multivesicular body protein 4A)
- CILP (cartilage intermediate layer protein)
- COL10A1 (collagen type X alpha 1 chain)
- COL11A1 (collagen type XI alpha 1 chain)
- COL3A1 (collagen type III alpha 1 chain)
- COMP (cartilage oligomeric matrix protein)
- CP (ceruloplasmin)
- CSF2RB (colony stimulating factor 2 receptor subunit beta)
- CYBB (cytochrome b-245 beta chain)
- CYFIP1 (cytoplasmic FMR1 interacting protein 1)
- DAD1 (defender against cell death 1)
- DDR2 (discoidin domain receptor tyrosine kinase 2)
- DNAJC12 (DnaJ heat shock protein family (Hsp40) member C12)
- DPT (dermatopontin)
- EIF5A (eukaryotic translation initiation factor 5A)
- FABP4 (fatty acid binding protein 4)
- FKBP14 (FKBP prolyl isomerase 14)
- FLRT2 (fibronectin leucine rich transmembrane protein 2)
- FOLR1 (folate receptor alpha)
- FPGS (folylpolyglutamate synthase)
- G0S2 (G0/G1 switch 2)
- GNB5 (G protein subunit beta 5)
- GPX1 (glutathione peroxidase 1)
- GPX3 (glutathione peroxidase 3)
- GUSBP3 (GUSB pseudogene 3)
- HACD1 (3-hydroxyacyl-CoA dehydratase 1)
- HAND1 (heart and neural crest derivatives expressed 1)
- HCAR3 (hydroxycarboxylic acid receptor 3)
- HLTF (helicase like transcription factor)
- IDH2 (isocitrate dehydrogenase (NADP(+)) 2)
- IFI6 (interferon alpha inducible protein 6)
- ITGAV (integrin subunit alpha V)
- ITGB1BP1 (integrin subunit beta 1 binding protein 1)
- KCNH2 (potassium voltage-gated channel subfamily H member 2)
- LAMB2 (laminin subunit beta 2)
- LCN2 (lipocalin 2)
- LIMCH1 (LIM and calponin homology domains 1)
- LRRC15 (leucine rich repeat containing 15)
- MAB21L2 (mab-21 like 2)
- MAGEA3 (MAGE family member A3)
- MAGEA6 (MAGE family member A6)
- MAOA (monoamine oxidase A)
- METTL5 (methyltransferase 5, N6-adenosine)
- MMP9 (matrix metallopeptidase 9)
- MYO6 (myosin VI)
- NGRN (neugrin, neurite outgrowth associated)
- NMU (neuromedin U)
- NUPR1 (nuclear protein 1, transcriptional regulator)
- P4HA1 (prolyl 4-hydroxylase subunit alpha 1)
- PAPSS1 (3'-phosphoadenosine 5'-phosphosulfate synthase 1)
- PCSK6 (proprotein convertase subtilisin/kexin type 6)
- PLOD2 (procollagen-lysine,2-oxoglutarate 5-dioxygenase 2)
- PLS1 (plastin 1)
- PRKAR2B (protein kinase cAMP-dependent type II regulatory subunit beta)
- RNF130 (ring finger protein 130)
- RPA3 (replication protein A3)
- SCARB2 (scavenger receptor class B member 2)
- SCD (stearoyl-CoA desaturase)
- SCNN1A (sodium channel epithelial 1 subunit alpha)
- SELENBP1 (selenium binding protein 1)
- SELENOP (selenoprotein P)
- SELENOW (selenoprotein W)
- SEPTIN10 (septin 10)
- SERPINE2 (serpin family E member 2)
- SFN (stratifin)
- SRSF6 (serine and arginine rich splicing factor 6)
- STEAP1 (STEAP family member 1)
- TBC1D9 (TBC1 domain family member 9)
- TBC1D9B (TBC1 domain family member 9B)
- TMEM106B (transmembrane protein 106B)
- TMEM45A (transmembrane protein 45A)
- TMEM47 (transmembrane protein 47)
- TNNT1 (troponin T1, slow skeletal type)
- TPBG (trophoblast glycoprotein)
- TPM2 (tropomyosin 2)
- TSPAN13 (tetraspanin 13)
- TTC3 (tetratricopeptide repeat domain 3)
- TUBB6 (tubulin beta 6 class V)
- TUSC3 (tumor suppressor candidate 3)

Down-regulated or lower (128):
SUV39H1, OPN3, IER5, JUND, SGK1, BASP1, DUSP5, GNAS, GADD45A, TOB2, JUN, TLR4, TENT5A, ARHGEF3, ID2, PDGFA, EDN1, YBX3, TFAP2C, FOXJ3, HOXA5, MYBL1, INSIG1, JAG1, CHIC2,
DDIT4, ETS2, SECISBP2L, CEBPB, SERTAD2, RRS1, KLF10, MED13, GADD45B, KRT15, NCOA2, ADM, SPEN, NR3C1, TOB1, SMAD7, KCTD9, FOXG1, CDC25A, S100A10, GABRP, GRB10, RFTN1, DNAJB1, DEPP1,
XBP1, CDCA4, MYC, ID1, MAFB, GCH1, NFKBIA, TNFRSF11B, ADO, VEZF1, BMP7, RBM15, SPRY2, MCL1, MAT2A, B4GALT5, GSPT2, ZFP36L2, HMGA2, TGFBR3, TSC22D2, ZNF217, MAFF, TXLNA, TIPARP,
KLF9, TBP, SERPINB2, YTHDF1, MTSS1, NEDD9, WEE1, CCNF, FZD7, ZFAND5, SLC6A14, KAT6A, MED6, AFF1, NUP62, RP2, BAMBI, NFIL3, BACH1, IGF2BP3, ALDH1A1, TM4SF1, AURKA, SOX4, HOXA10,
SMAD3, ARL4C, CYTH1, FABP7, INAVA, GEM, HMOX1, FOSL1, TAGLN2, MAP2K3, KLF4, PMAIP1, IRS2, NID1, HES1, BMP2, CDKN1B, ZCCHC2, USP7, DUSP10, COIL, CX3CR1, MMP7, TGIF1, BTG1,
USP6NL, FASTKD5, DKK1
